Silenced gene: EIF5AL1
Species: Homo sapiens
Database: CM4AI KOLF21J CRISPRi Gene Perturbation Atlas, Harmonizome

Up-regulated genes (246):
ZFP82, U2AF1, HLA-DPA1, OR51I2, MFSD6, IGF2BP3, CIMAP2, RASGRF2, TEX101, SEZ6L, PCMTD2, MED28, CASR, EDIL3, FAM181B, TTLL2, INSM1, PDE12, C16orf86, ADGRF4, LORICRIN, SPINK13, AMDHD1, CIST1, LHFPL7,
TERB1, ELAVL4, ADTRP, CCNB3, CYP2E1, NDRG1, TET3, NPIPB9, GP1BA, CLEC4C, TDRD9, GJA5, FLACC1, NTSR1, SEC14L3, CLPS, ZNF365, GIN1, IZUMO4, TMED4, PIGW, WDR64, IRF9, GHRH, ADAM29,
H3-3A, SPX, EN1, ARMCX5-GPRASP2, NPNT, CNTN3, IL33, TDRD10, POU3F3, EVC2, DAP, DCUN1D4, RHOB, OPRM1, DOK3, APBB1IP, SIGLECL1, NUPR1, ZFR, ZPLD1, POU5F1B, TFAP2E, CSMD3, CRYGB, NBEAL1,
HCLS1, CEMP1, TMEM205, OVCH2, SMIM47, DGCR6, GYS2, DCAF12L2, CST6, TMEM88, SLC30A2, IER5L, PBRM1, TEX36, FAM13C, CEACAM8, LY96, CDK4, OXT, TMEM171, DRC3, MPIG6B, KLRK1, OGN, OR1D2,
TMEM94, C1orf162, SLC39A4, MAGEA4, CTSS, SLC12A3, KLF4, PDXK, ETS2, KCNH4, RAB14, MARCOL, ADRA1B, GRIK2, PLEKHG5, ATP6V0E1, EVPLL, KRT222, IL16, GLP1R, NAT16, OR10A6, SFTA2, GLIPR1L2, CALCA,
LRRD1, DENR, PPP1R14D, CNTFR, CARMIL3, ADGB, MUC20, NYAP1, KCNJ4, GLIPR1, TAS2R46, TGM1, PRKAB2, DRC1, NGF, CHRNA2, ZNF534, KRI1, PCDHGA12, OR5P3, LGALS7B, GFI1B, PARVG, ARHGEF38, SPINK1,
PAX7, KRTAP5-11, TMED9, ZMYND15, LRRC10B, UBP1, ELAVL2, ADAM2, FADS6, LSMEM1, HNRNPA1L2, PLET1, SIM2, TMA7B, ADAM20, BRINP2, IHO1, CYP46A1, OSTN, LRRK2, GRAP2, TEKTL1, GTSF1, UTS2B, ICE2,
CFAP68, OR4D1, P3H1, GRIN2C, SIAH3, SLC16A6, TNFSF10, TTC4, BORCS6, TNRC6C, FOLR1, TEAD3, DDX3X, GABRB2, TECTA, TMEM139, LAMP3, KLF1, NEU4, E2F6, TIPRL, FGF8, TFPI, ARPC5, RHBDD1,
NLRC3, SPNS3, SLC23A1, FOXL1, QSOX1, CCDC88B, DLL4, FGF16, MTAP, NMUR1, RNASEH1, KLHL11, KLK4, CD86, GCGR, CTXN2, KRTAP7-1, KIAA2012, RHOV, GDPD5, DUSP9, ICAM4, EMCN, LYPD5, H3-7,
TM4SF19, NDRG4, TMPRSS6, SMIM30, GRHL1, TMX4, MYADML2, SLC38A1, NLRP3, FOXJ1, DERPC, COL17A1, IL17B, QKI, GZMM, TOP2B, TSKS, TSSK6, FPR1, RNFT1, IL18R1
